Organism: Homo sapiens
Source: Enrichr library LINCS L1000 Chem Pert
Set type: genes differentially expressed after treatment with a drug or compound
Resource: https://clue.io/

Up-regulated or higher (81):
- ACTG1 (actin gamma 1)
- ADCY9 (adenylate cyclase 9)
- AGK (acylglycerol kinase)
- AMDHD2 (amidohydrolase domain containing 2)
- ARID5B (AT-rich interaction domain 5B)
- ATP2A3 (ATPase sarcoplasmic/endoplasmic reticulum Ca2+ transporting 3)
- BAG4 (BAG cochaperone 4)
- BCL7C (BAF chromatin remodeling complex subunit BCL7C)
- BIRC2 (baculoviral IAP repeat containing 2)
- BTN3A2 (butyrophilin subfamily 3 member A2)
- C6orf120 (chromosome 6 open reading frame 120)
- C6orf15 (chromosome 6 open reading frame 15)
- CAPN1 (calpain 1)
- CAPN10 (calpain 10)
- CAPN6 (calpain 6)
- CARMIL1 (capping protein regulator and myosin 1 linker 1)
- CCND2 (cyclin D2)
- CDV3 (CDV3 homolog)
- CEP76 (centrosomal protein 76)
- CHD4 (chromodomain helicase DNA binding protein 4)
- CLASP2 (cytoplasmic linker associated protein 2)
- CRYZ (crystallin zeta)
- CUL5 (cullin 5)
- CYP2E1 (cytochrome P450 family 2 subfamily E member 1)
- CYTH1 (cytohesin 1)
- DBP (D-box binding PAR bZIP transcription factor)
- DCPH1 (damage control phosphatase 1)
- DNAJA2 (DnaJ heat shock protein family (Hsp40) member A2)
- EBP (EBP cholestenol delta-isomerase)
- EI24 (EI24 autophagy associated transmembrane protein)
- EIF1AX (eukaryotic translation initiation factor 1A X-linked)
- EIF3A (eukaryotic translation initiation factor 3 subunit A)
- ENTREP3 (endosomal transmembrane epsin interactor 3)
- ERG28 (ergosterol biosynthesis 28 homolog)
- FAM182B (family with sequence similarity 182 member B)
- FLNA (filamin A)
- FRS2 (fibroblast growth factor receptor substrate 2)
- FUS (FUS DNA/RNA binding protein)
- GABBR2 (gamma-aminobutyric acid type B receptor subunit 2)
- GAR1 (GAR1 ribonucleoprotein)
- GBE1 (1,4-alpha-glucan branching enzyme 1)
- GPER1 (G protein-coupled estrogen receptor 1)
- GPR137 (G protein-coupled receptor 137)
- GRIK1 (glutamate ionotropic receptor kainate type subunit 1)
- GTF2H3 (general transcription factor IIH subunit 3)
- H2BC4 (H2B clustered histone 4)
- HBB (hemoglobin subunit beta)
- HIGD1A (HIG1 hypoxia inducible domain family member 1A)
- HK1 (hexokinase 1)
- HSD17B10 (hydroxysteroid 17-beta dehydrogenase 10)
- HTRA2 (HtrA serine peptidase 2)
- IL6ST (interleukin 6 cytokine family signal transducer)
- INTS3 (integrator complex subunit 3)
- ITGA7 (integrin subunit alpha 7)
- KRT10 (keratin 10)
- LHCGR (luteinizing hormone/choriogonadotropin receptor)
- MACIR (macrophage immunometabolism regulator)
- MAP2K2 (mitogen-activated protein kinase kinase 2)
- MEIS3P1 (Meis homeobox 3 pseudogene 1)
- MTMR7 (myotubularin related protein 7)
- NBR1 (NBR1 autophagy cargo receptor)
- NCR3 (natural cytotoxicity triggering receptor 3)
- NPDC1 (neural proliferation, differentiation and control 1)
- NPHP4 (nephrocystin 4)
- ODR4 (odr-4 GPCR localization factor homolog)
- PDE4DIP (phosphodiesterase 4D interacting protein)
- PDLIM2 (PDZ and LIM domain 2)
- PROS1 (protein S)
- PRX (periaxin)
- PSMB10 (proteasome 20S subunit beta 10)
- PSRC1 (proline and serine rich coiled-coil 1)
- RAD50 (RAD50 double strand break repair protein)
- RPA1 (replication protein A1)
- SOX11 (SRY-box transcription factor 11)
- SYNE2 (spectrin repeat containing nuclear envelope protein 2)
- TBC1D31 (TBC1 domain family member 31)
- TCP10L (t-complex 10 like)
- TCP11L1 (t-complex 11 like 1)
- VCAM1 (vascular cell adhesion molecule 1)
- WASHC3 (WASH complex subunit 3)
- WIPF2 (WAS/WASL interacting protein family member 2)

Down-regulated or lower (55):
- COL4A3 (collagen type IV alpha 3 chain)
- ATP6V1D (ATPase H+ transporting V1 subunit D)
- ICAM3 (intercellular adhesion molecule 3)
- CTNNA1 (catenin alpha 1)
- ACSBG1 (acyl-CoA synthetase bubblegum family member 1)
- DEPDC5 (DEP domain containing 5, GATOR1 subcomplex subunit)
- GAPDH (glyceraldehyde-3-phosphate dehydrogenase)
- EXT2 (exostosin glycosyltransferase 2)
- DYNC2LI1 (dynein cytoplasmic 2 light intermediate chain 1)
- DSG2 (desmoglein 2)
- AOAH (acyloxyacyl hydrolase)
- TUBB6 (tubulin beta 6 class V)
- CHMP6 (charged multivesicular body protein 6)
- ADAMTS8 (ADAM metallopeptidase with thrombospondin type 1 motif 8)
- MICALL1 (MICAL like 1)
- ST3GAL5 (ST3 beta-galactoside alpha-2,3-sialyltransferase 5)
- BCL2 (BCL2 apoptosis regulator)
- CRY2 (cryptochrome circadian regulator 2)
- RRN3 (RNA polymerase I transcription factor RRN3)
- ALDH9A1 (aldehyde dehydrogenase 9 family member A1)
- GIP (gastric inhibitory polypeptide)
- HLA-DMA (major histocompatibility complex, class II, DM alpha)
- CDKN1C (cyclin dependent kinase inhibitor 1C)
- EIF3H (eukaryotic translation initiation factor 3 subunit H)
- BMP2K (BMP2 inducible kinase)
- ABCF3 (ATP binding cassette subfamily F member 3)
- CASP1 (caspase 1)
- ABCA2 (ATP binding cassette subfamily A member 2)
- DMD (dystrophin)
- HLF (HLF transcription factor, PAR bZIP family member)
- KIF5C (kinesin family member 5C)
- DNAJC1 (DnaJ heat shock protein family (Hsp40) member C1)
- BCAT1 (branched chain amino acid transaminase 1)
- CADM4 (cell adhesion molecule 4)
- NOTCH1 (notch receptor 1)
- ARHGAP25 (Rho GTPase activating protein 25)
- DPP6 (dipeptidyl peptidase like 6)
- FKBP4 (FKBP prolyl isomerase 4)
- CEACAM5 (CEA cell adhesion molecule 5)
- CA12 (carbonic anhydrase 12)
- ALDOA (aldolase, fructose-bisphosphate A)
- GRIN2C (glutamate ionotropic receptor NMDA type subunit 2C)
- DKK3 (dickkopf Wnt signaling pathway inhibitor 3)
- SH3BP5 (SH3 domain binding protein 5)
- ARHGAP28 (Rho GTPase activating protein 28)
- CLPTM1 (CLPTM1 regulator of GABA type A receptor forward trafficking)
- CLEC1B (C-type lectin domain family 1 member B)
- KLHL21 (kelch like family member 21)
- HLTF (helicase like transcription factor)
- LINC01565 (long independently transcribed non-coding RNA 1565)
- HEBP1 (heme binding protein 1)
- CCDC33 (coiled-coil domain containing 33)
- BATF (basic leucine zipper ATF-like transcription factor)
- INTS15 (integrator complex subunit 15)
- TIPARP (TCDD inducible poly(ADP-ribose) polymerase)

Gene set: CPC006 MCF7 6H-bms-536924-11.1
